Organism: Homo sapiens
Source: Harmonizome dataset Tahoe Therapeutics Tahoe 100M Perturbation Atlas
Set type: drug perturbation
Association: gene-drug perturbation associations by differential expression of gene following drug perturbation
Measurement: gene expression by RNA-seq

Increased expression (100):
AKAP12 CDH13 MAP1B PLAT LDHA ANKRD11 HDAC9 HSP90AA1 KCNQ5 ASPH HSP90AB1 EGFR PTPN14 SP100 CENPF EFNA5 CALM2 PODXL CACNA2D3 ALCAM HSP90B1 PBX3 MACF1 PALM2AKAP2 IGFN1
ABL2 MSN DOCK5 GOLGB1 ADAMTS6 DST IGF2BP2 ITGA2 HNRNPA2B1 SAMD9 PLXNA2 PFN1 AHNAK2 MYADM SLC39A11 EXT1 DGKG CYTH3 INTS6 DSG2 NEK7 ANXA1 FSTL1 DSPP ERBIN
MKI67 KIAA1549L MPRIP BZW1 RASAL2 VCL ADAM32 SLC4A7 ZSWIM6 FOSL1 FMN2 CSTB PDLIM5 TFPI SET ASAP2 PSMD2 NUCKS1 L1CAM PMP22 PRPF40A NPM1 EIF4G2 S100A10 NAV3
SON FN1 TPM3 SPDL1 SAMD4A TMED2 THSD4 IL1RAPL1 FEZ2 MBNL1 S100A11 SLCO1B3-SLCO1B7 DSTN VEGFC ANKRD1 IGFBP3 ANTXR2 RASSF8 CDK6 PPP1R15A SYNE1 ASCC3 EIF4G1 KLF10 PITPNC1

Decreased expression (100):
- HSPA5 (heat shock protein family A (Hsp70) member 5)
- FBN1 (fibrillin 1)
- UBC (ubiquitin C)
- ABCA1 (ATP binding cassette subfamily A member 1)
- SPARC (secreted protein acidic and cysteine rich)
- DLG1 (discs large MAGUK scaffold protein 1)
- TMSB10 (thymosin beta 10)
- LOXL2 (lysyl oxidase like 2)
- COL1A2 (collagen type I alpha 2 chain)
- SCD (stearoyl-CoA desaturase)
- LOX (lysyl oxidase)
- SOD2 (superoxide dismutase 2)
- AKT3 (AKT serine/threonine kinase 3)
- SBF2 (SET binding factor 2)
- FNDC3B (fibronectin type III domain containing 3B)
- NDRG1 (N-myc downstream regulated 1)
- DCBLD2 (discoidin, CUB and LCCL domain containing 2)
- KCNMA1 (potassium calcium-activated channel subfamily M alpha 1)
- GPC6 (glypican 6)
- TRIO (trio Rho guanine nucleotide exchange factor)
- DPYSL3 (dihydropyrimidinase like 3)
- COL5A2 (collagen type V alpha 2 chain)
- AHNAK (AHNAK nucleoprotein)
- COL3A1 (collagen type III alpha 1 chain)
- OGA (O-GlcNAcase)
- LOC112694756 (uncharaterized LOC112694756)
- NAV2 (neuron navigator 2)
- RUNX1 (RUNX family transcription factor 1)
- SPAG9 (sperm associated antigen 9)
- ERRFI1 (ERBB receptor feedback inhibitor 1)
- AUTS2 (activator of transcription and developmental regulator AUTS2)
- STC1 (stanniocalcin 1)
- SERPINE2 (serpin family E member 2)
- KDM3A (lysine demethylase 3A)
- XPO1 (exportin 1)
- ATP13A3 (ATPase 13A3)
- MARCKS (myristoylated alanine rich protein kinase C substrate)
- ELL2 (elongation factor for RNA polymerase II 2)
- THBS2 (thrombospondin 2)
- ANKRD10 (ankyrin repeat domain 10)
- APP (amyloid beta precursor protein)
- TNIP1 (TNFAIP3 interacting protein 1)
- PTMA (prothymosin alpha)
- MYOF (myoferlin)
- SLC38A1 (solute carrier family 38 member 1)
- POLR2A (RNA polymerase II subunit A)
- P4HA2 (prolyl 4-hydroxylase subunit alpha 2)
- RTN4 (reticulon 4)
- KLF7 (KLF transcription factor 7)
- RHOBTB3 (Rho related BTB domain containing 3)
- P4HA1 (prolyl 4-hydroxylase subunit alpha 1)
- WSB1 (WD repeat and SOCS box containing 1)
- HLA-E (major histocompatibility complex, class I, E)
- IQGAP1 (IQ motif containing GTPase activating protein 1)
- ZNF292 (zinc finger protein 292)
- CD109 (CD109 molecule)
- SEMA5A (semaphorin 5A)
- WTAP (WT1 associated protein)
- ESYT2 (extended synaptotagmin 2)
- MEIS2 (Meis homeobox 2)
- TNFRSF10B (TNF receptor superfamily member 10b)
- DENND5A (DENN domain containing 5A)
- PKM (pyruvate kinase M1/2)
- ARL4C (ARF like GTPase 4C)
- ERO1A (endoplasmic reticulum oxidoreductase 1 alpha)
- WDFY1 (WD repeat and FYVE domain containing 1)
- USP34 (ubiquitin specific peptidase 34)
- IGF2R (insulin like growth factor 2 receptor)
- ZNF207 (zinc finger protein 207)
- ACBD3 (acyl-CoA binding domain containing 3)
- CD99 (CD99 molecule (Xg blood group))
- ABI3BP (ABI family member 3 binding protein)
- ITGB1 (integrin subunit beta 1)
- NFKBIZ (NFKB inhibitor zeta)
- COL8A1 (collagen type VIII alpha 1 chain)
- NFAT5 (nuclear factor of activated T cells 5)
- NAMPT (nicotinamide phosphoribosyltransferase)
- MARCHF6 (membrane associated ring-CH-type finger 6)
- NT5C2 (5'-nucleotidase, cytosolic II)
- ACTN4 (actinin alpha 4)
- CANX (calnexin)
- TMOD1 (tropomodulin 1)
- S100A6 (S100 calcium binding protein A6)
- ARL15 (ARF like GTPase 15)
- NPEPPS (aminopeptidase puromycin sensitive)
- NHS (NHS actin remodeling regulator)
- FLNB (filamin B)
- SH3PXD2B (SH3 and PX domains 2B)
- APAF1 (apoptotic peptidase activating factor 1)
- SP3 (Sp3 transcription factor)
- PSD3 (pleckstrin and Sec7 domain containing 3)
- RNF24 (ring finger protein 24)
- YEATS2 (YEATS domain containing 2)
- NAP1L1 (nucleosome assembly protein 1 like 1)
- SH3BP5 (SH3 domain binding protein 5)
- COL6A1 (collagen type VI alpha 1 chain)
- HLA-B (major histocompatibility complex, class I, B)
- MAP3K2 (mitogen-activated protein kinase kinase kinase 2)
- SLC22A23 (solute carrier family 22 member 23)
- ADAM17 (ADAM metallopeptidase domain 17)

Gene set: LB-100_A-172
LB-100 perturbation in A-172 cell line (Tahoe Therapeutics)
